IFIT2
Homo sapiens, Harmonizome dataset LINCS L1000 CMAP CRISPR Knockout Consensus Signatures

interferon-induced protein with tetratricopeptide repeats 2.  (NCBI Entrez Gene Database, 3433)

Link: https://ncbi.nlm.nih.gov/gene/3433
Set type: gene perturbation
Association: gene-gene associations by differential expression of gene A following perturbation of gene B
Measurement: gene expression by L1000 assay

Increased expression (250):
FGFR3, GJA1, SIRT3, DCXR, APOA2, NUSAP1, P3H2, FXYD2, TUBB2A, FASN, CPVL, POLE2, TFPI, CXCL14, LRRC17, SPINK5, TIMM22, LGALS2, DLGAP5, ATP6V1D, TRIB2, AKR7A2, AHSG, AKR1B10, APOA1,
ECI2, H1-10, ALDH4A1, RNASE6, RNPS1, STEAP1, APOB, EPAS1, SLC3A1, GSTA1, DNASE1L3, XIC, PLS3, ALB, AKR7A3, LST1, PRKAR2B, RPS5, AFP, NPY, ARSL, REG3A, SPRED2, RPA3, PLK1,
H2AX, KRT2, SERPINE2, APOC3, BEX1, BIRC5, PIMREG, DPYD, APOM, SNCA, AQP3, SPON2, KRT1, CCNA2, IMPA2, FABP7, CEP15, TMEM38B, NRGN, GLO1, GPC3, TYRP1, CD300A, RBM3, ACP3,
SMC1A, C1QBP, GSTM3, PEG3, S100A7, GSTA4, DPP4, NHS, ANXA5, NTS, SLC37A4, SRM, AP1S2, SLC47A1, CTSK, LORICRIN, MMD, CASP1, KIF20A, CNN3, SELL, DENND2B, ITGAE, IGFBP1, GATM,
ABHD17A, UBE2S, APOH, CALD1, FST, DEAF1, CRELD2, BPHL, UBE2C, HMMR, ASH2L, F2R, XPO7, BHMT, ENO1, NANOG, CA9, DCK, RGS4, CDC42, PMEL, IDH2, TRMT5, MARCKS, AMD1,
AMBP, FAM234B, LSM2, FABP1, CRYL1, HMBS, DNTT, CETN2, DUOX2, MTG1, EIF1AX, TMEM14B, BNIP3, ALDH1A2, VCAM1, TMEM14A, HSD17B8, LAPTM4B, ALDOB, F12, COL1A2, B3GNT1, ABCG2, NID1, AK4,
PRIM1, ADD3, FCGBP, DSG1, CLEC10A, GAMT, CCNF, NEIL3, MRPL58, SLURP1, CALML3, ENG, NSL1, BCHE, SNRNP25, PCSK1N, GUCY1B1, HMGB3, SLC17A3, PPP3CB, GET1, PAH, F2RL1, MAGT1, C7,
APOC2, GREB1, AGT, GNAO1, ADISSP, LGALS13, COL18A1, ADH5, COLEC11, LAGE3, CDH2, LBR, TTC38, PPT1, DHFR, TCF21, AGPAT1, DNMT3B, ERLIN2, KHK, SV2A, ELP5, L1TD1, PTTG1, REG1B,
SEC23A, CD1C, HLTF, CDC42EP4, HGH1, ACAT2, MRPL12, ASGR2, SLC2A4RG, ATP5F1D, HMGN2, PCYT2, CDCA4, THY1, DHCR24, NT5DC2, SPINK2, RER1, HPGD, LGR4, CRNN, PAFAH1B3, COPS4, ITIH2, NCAPD3,
HPF1, PI3, AURKA, FGL2, NUCKS1, BTBD2, HILPDA, ACTL6A, CSGALNACT1, A1CF, SRC, CDC42BPB, CLCA1, PXMP4, ANPEP, PRMT1, SLC27A5, RRAGA, RXYLT1, UPB1, FZD5, TYR, SUMO3, PRKCA, SERPINB3

Decreased expression (247):
KRT19, HSPA1A, S100P, KRT7, HERPUD1, IRS2, SLPI, WDR7, BTG2, ATF3, INHBA, LTF, SLC39A8, MT1X, MMP7, PROM1, EGFL6, HMOX1, KLF5, CDKN1A, FXYD3, GREM1, IL6, ASS1, EGR1,
SLC31A2, CYB5R2, LIMCH1, CXCL8, LUM, LAMB3, TCIM, KRT23, NRCAM, S100A11, TPD52L1, PLCB4, FABP4, ASNS, HECA, GPRC5A, MFAP5, CD163, GALNT3, CD55, SLC24A3, TACSTD2, CXCL13, TCN1, MXRA5,
CRYAB, ANXA1, STXBP2, EIF1AY, BTG1, FOXO1, OPTN, FNDC3B, CLIC5, DUSP10, KLHL24, ISG20, SIK1, LAMC2, SERPING1, ELF5, SLC75A1, NUPR1, PLAUR, TGFA, KDM5D, ANXA3, MT1M, RRAGD, DNAJB2,
FBXO11, DOCK9, KRT17, H2BC5, IFI27, TIPARP, COX7A1, ZCCHC2, POSTN, PLPP2, AMIGO2, LIMK2, SLC26A2, MEX3C, LTBP2, SULF1, COL11A1, GABRP, STK26, SCGB2A2, MARCO, POU2AF1, RELB, VPS4B, CYP1B1,
JMJD1C, FEZ1, MBD2, CCN2, PRAME, ELF1, MPO, GALNT7, SSBP2, TSC22D1, GABARAPL1, PTER, SLC19A2, HBEGF, ALOX5, TOB1, MICAL2, MAP1LC3B, WIPI1, SNAPC1, RPS4Y1, NRBF2, IL32, CXCL5, MMP9,
DDX3Y, MFAP3L, COL15A1, MSLN, TENT5A, FTH1, DSP, SLC30A1, CMAHP, MT1F, MYO6, RAB9A, CFB, GALNT12, MAGEA3, MYC, ACKR3, SORBS2, HTATIP2, SAT1, KIAA0040, RPP38, CLDN7, FZD10, EPCAM,
INPP4B, LY75, MT1G, CYP4B1, GADD45A, KLF6, SCNN1A, TIMP1, RGS13, MAGEA4, GRIA2, CXCL1, SH3YL1, ADIRF, MT1H, CEBPB, ANO1, EGR2, MX1, GRAMD2B, EHF, ELANE, BMP2, RETREG1, GPM6B,
MUC5B, CD14, RND3, SERTAD2, ARMCX3, JUNB, PRSS21, RUNX1T1, DDIT3, RARRES1, CUX1, ASPN, GPNMB, ZNF281, PFDN2, RFTN1, RNF6, ALDH1A3, SUSD6, HK2, MGLL, SLC38A1, EPB41L3, IGF2R, CEMIP2,
ELF4, ASAP2, DRAM1, MNAT1, BHLHE41, LMCD1, KRT14, NEBL, ZNF165, ZBED2, RABGAP1L, GNAS, CALB1, SCGB2A1, IFI6, HGF, IRAK3, SERPINB5, PHYH, CCL20, SAMD9, HAUS3, NIT1, RGCC, ZMAT3,
PRTN3, RSRC2, PAM, DCN, TMCC1, FHL2, NPC1, DST, FEM1C, CRISP3, TNNC1, RTCA, DMXL2, DPT, SOX9, MT2A, MAP7, SPINT1, CYP27B1, CNOT4, SLC12A2, PIK3IP1
